Gene list: CPC016 A375 6H-vinblastine sulfate-10.0
Species: Homo sapiens
Database: Enrichr library LINCS L1000 Chem Pert
Set type: genes differentially expressed after treatment with a drug or compound
Resource: https://clue.io/

Up-regulated or higher (11):
ATXN10, BTF3P11, CACNG5, CGA, COCH, DR1, FZD1, HOMER2, NPM1, NRG1, TCERG1

Down-regulated or lower (4):
ADH5, ATXN7L1, CA4, CARMIL1
